Set: CPC014 A549 24H-hy-10159-10.0
Species: Homo sapiens
Database: Enrichr library LINCS L1000 Chem Pert
Set type: genes differentially expressed after treatment with a drug or compound
Resource: https://clue.io/

Up-regulated or higher (56):
ADK, ADRA2A, ADSL, AGO2, ALG6, ANK1, ATP2B1, CTTN, CYP2R1, DCAF8, DDX31, DOCK6, EHD2, EPS15, ERG28, GABBR2, GNAT1, HSPA1L, HUNK, HUS1, ID3, ID4, IDH1, IFNGR1, ITGB5,
ITGB6, ITGBL1, KBTBD2, KCNJ12, KIF18B, KLHL20, KRT16, LAMP2, LGI1, LMO4, MLNR, MVB12B, NPTN, ODF2, PDE4DIP, PHKB, PLSCR2, PPFIBP2, PPP2R5D, PRNP, PTMA, QKI, RETSAT, SLC29A1, SLC30A10,
TIMM44, TM4SF1, TNFRSF11B, UBAP2L, UMPS, XK

Down-regulated or lower (59):
ABCC1, ABHD17A, ABHD2, ALDH1B1, AMT, AMZ2, ARFIP1, ARHGAP25, ARMH3, ATXN7L1, AURKA, B3GALT1, BCAT2, BID, BMP1, BTC, CALM1, CALM3, CAMKK2, CCL5, CD33, CDC14B, CDC25A, CEP135, CER1,
CETN3, CFLAR, CIAO3, CIB2, CLN3, CNGB1, CNOT4, CR2, CYP1A1, DCAF6, DKFZP547G183, DNAJB4, EHMT1, EML3, ENPP1, ESRRA, ESS2, EVPL, FKBP4, FPR1, GNG5, GOLGB1, GOLPH3L, GRB10, GRK3,
IARS2, MRPS16, QTMAN, RSRP1, SPX, SRC, TOR1A, TRIB1, ZNF862
